Gene set: CACNA1A-ATN1 Shared Co-Expressed Genes In HD-associated Brain Region PMID29249939
Species: Mus musculus
Database: Enrichr library HDSigDB Mouse 2021
Study: PMID:29249939
Set type: gene signatures collected for Huntington's disease research
Resource: https://www.hdinhd.org/

Genes (29):
Tsen54 Clip1 Mamdc4 Dgcr8 Susd6 Plch2 Kdm4c Vsig8 Arhgef10l Foxn3 Slc25a34 Atp8b2 Lrch1 Septin12 Cnot2 Alpl Rbm15 Mknk2 Dab2ip Paxip1 Klhl3 Adamts5 Prim1 Srgap2 Mcf2l
Zrsr2-ps1 Ggt6 Lima1 Tpcn1
